Organism: Homo sapiens
Source: Enrichr library LINCS L1000 CRISPR KO Consensus Sigs
Set type: genes differentially expressed after knockdown, knockout, mutation or overexpression of the named gene
Resource: https://maayanlab.cloud/sigcom-lincs/#/Download

Up-regulated or higher (245):
ABLIM1, ACKR3, ADAM28, ADAP1, ADH1C, ADH5, ADM, AIP, AK1, AK2, AK4, AKIRIN1, AKR1C3, ALB, AMIGO2, AP1S1, APOC2, ARPC3, ATP2B1, ATP6V1F, B3GNT2, BHMT, BLNK, BPIFA1, BTG3,
C3, C4BPB, CADM1, CAMK2N1, CAPN9, CASP2, CASP4, CCL20, CCN2, CCNG1, CCT8, CD55, CDC123, CDKN1A, CDV3, CEMIP, CFI, CGA, CGRRF1, CHRNA9, CIAO2B, CLDN10, CLEC2B, CLIC1, CLTB,
CLU, COL10A1, COX5B, CTNNB1, CX3CR1, CXADR, CXCL8, CYP2J2, DACT1, DAXX, DCN, DDA1, DDIT3, DDX21, DEFB1, DHRS2, DOK5, DRAM1, DUSP11, DYNLT1, EAPP, EEF1A2, EFEMP1, EGR1, EIF1AY,
EIF2S3, EIF3I, EIF5A, ELL2, ELOB, ELOVL2, ENSA, EVI2A, EVL, F2RL1, F3, FAM162A, FAP, FAS, FILIP1L, GATA6, GBP2, GCH1, GLT8D2, GLUL, GPC3, GPX1, GSTM3, GSTO1, GTF2B,
HEBP2, HIGD1A, HLA-B, HMOX1, HSBP1, IFI27, IFI6, IFIT1, IFIT3, IFITM3, IFRD2, ISG20, KCTD20, KDM5D, KLF6, KLK10, KRT18, KRT23, L1CAM, LAMA2, LAMTOR3, LGALS4, LOX, LPL, LRRC17,
LSM1, LSM3, LY86, LY96, LYZ, MAB21L1, MAFF, MAP1LC3B, MAP3K7CL, MCL1, MECOM, MED6, MEIS1, MFAP5, MME, MRPL18, MRPL22, MRPL39, MYL12A, MYL12B, NAT1, NAV3, NDUFV2, NPM1, NSA2,
NUPR1, OPHN1, OSTF1, PAM, PCOLCE, PERP, PLA2G2A, PLLP, PLS3, PMAIP1, PNO1, POLD4, PPP1R3C, PRB1, PRDX6, PRNP, PSCA, PSMA5, PSMA6, PSMA7, PSMC3, PTX3, RAB11FIP1, RBM34, REEP5,
RGS10, RNASET2, RNF14, RPL14, RPS4Y1, RPS5, RSL1D1, RTP4, RUNX1, RUVBL1, S100A10, S100A2, SAT1, SCD5, SCGB2A1, SEMA3A, SERF2, SERPINA5, SERPINB2, SERPINB8, SERPINF1, SESN1, SGK1, SLC38A1, SLC38A2,
SLC7A11, SLPI, SNRPD2, SP110, SPINK1, SPRR3, SRP14, SRPX2, ST3GAL1, STX7, TAGLN2, TCTN2, TF, TFF2, TGFBR2, THBS2, TIMM22, TIMM8B, TMA7, TMBIM1, TMEM50B, TMEM59, TMPRSS4, TNFRSF10B, TNFRSF11B,
TNFRSF12A, TNIP1, TRIM22, TSPAN1, TTC1, TXN, TXNIP, UBE2B, UBE2NL, UBL5, UGT2B28, USP7, VNN1, VPS35, VSIG4, WFDC2, YIPF5, ZMAT3, ZNF552, ZNF91

Down-regulated or lower (244):
NTS, HTATIP2, DPT, OPLAH, KANK2, RUFY3, FADS1, CCNB2, LMNB2, KIF14, PRKDC, FCER2, ADGRF5, GLS, ENPP2, NDRG3, TNFRSF17, MYB, IRS2, HIC2, NPY, UBR4, SIDT2, SRC, FGFR1,
GPM6B, SLC38A10, TGM2, COL4A5, TRIB2, SOAT1, OAT, CEACAM6, MRTFB, ZNF750, CYP26B1, KLK3, CREB3L2, NID2, LAMP3, LAMP1, SIRT3, CDC42BPB, CENPF, SRGN, MMP12, LGR4, SLF2, DNMT3A, JCHAIN,
EREG, STK26, GEM, MICALL1, ACO2, KRT1, COL4A6, NOTCH3, GABBR1, NFATC3, GALC, FADS2, WWOX, HECTD4, NTRK2, SMARCA4, TNS1, SFTPB, POU2AF1, CLCA2, DEGS1, CBX5, PON3, FKBP11, HMG20B,
PRKCB, MYO5C, ABCC3, PTP4A3, HLF, A2M, PARM1, FOXM1, PCP4, LGSN, CCL13, CBR4, ITGA8, SERPINI1, GLG1, TARP, CPSF1, EXOC7, CNN3, TRRAP, CBR3, NUMA1, DCLK1, P4HB, KHSRP,
CKB, SERINC5, LBR, SI, ENPP4, PKP1, SVIL, SCN3A, PRKCA, SLC22A3, DMXL2, CYP1B1, TNC, DHRS11, SPG7, CPOX, TGOLN2, CCDC47, CCND2, CHRDL1, CPA3, BCHE, ARL4A, SPG11, FANCL,
POLG2, DVL1, NLRP2, HERC2, CSGALNACT1, PUF60, SPINT2, RERE, TTC3, IL27RA, RNF144A, CLGN, NCOR2, APOD, CHD9, SMTN, FLNA, ALDH1A2, TM4SF20, ARID1A, MICU2, COL9A2, SDC3, RNF19B, SPEN,
CASP10, HGSNAT, SRRM2, COL4A3, RPA1, OLFM4, ADCY2, EIF3B, GCLC, PI4KA, KCNK3, RNF167, HMGCS1, SERPINB9, CD200, NEFH, PIEZO1, NELL2, CAV2, RAB38, IGLL1, KDR, PILRB, TPSAB1, ANO10,
CAV1, FASN, TIAM1, CCR7, BRD4, LY75, TSPYL5, AGRN, GSTA4, CSAD, EFNB2, ELP1, KLK2, RTN3, CIT, GOLM1, TTC19, ELOVL5, EDNRB, SMC1A, KIF18B, NFIB, DAPK1, MICAL3, GNA11,
CXCL5, ANKRD17, ABCC4, NEK2, RUNX3, PNMA8A, JAG1, MAGED1, PLCB3, IGFBP4, G6PD, FARP1, COL21A1, PLPP3, NES, HLA-DQA1, BAHCC1, CST7, CDK19, JARID2, MSMB, NETO2, MCM7, PLA2G7, KAZN,
PRUNE2, LTF, TPSB2, CXCL13, VEGFA, ADARB1, COCH, SMG7, CCL19, CD40, XCL1, ACE2, TBX3, ABCC5, TIMM9, AGR2, SLCO1B3, CADPS2, MLPH

Gene set: ZNF513
